Organism: Homo sapiens
Source: Enrichr library RummaGEO DrugPerturbations 2025
Set type: genes differentially expressed after treatment with a drug or compound
Resource: https://rummageo.com/

Up-regulated or higher (717):
A1BG ABCA1 ABCB6 ABHD4 ACHE ACTA2 ADAP2 ADH5 ADIPOR1 ADORA2B ADPRHL1 AHNAK2 AK1 ALAS1 ALDH1A3 ALDH3A1 ALS2CL AMACR AMZ2 ANKRA2 APAF1 APEX2 APH1B APOBEC3B APOBEC3C
APOC1 APOL1 APOL2 APTX ARHGEF40 ARHGEF7 ARID5A ARPC2 ARVCF ASCL2 ATF3 ATOX1 ATP5F1E ATP5MC3 ATP5MF ATP6AP2 ATP6V1F ATPAF2 ATXN3 AURKAIP1 B2M BACE1 BAX BBC3 BBS7
BCAS2 BCL2L1 BEX2 BLOC1S2 BORCS7 BRMS1L BTBD10 BTG2 BTG3 BTN2A2 BTN3A2 C12orf57 C1orf35 C1orf50 C9orf78 CA13 CABYR CADM1 CAMLG CASP10 CAV1 CAVIN1 CAVIN2 CCDC107 CCDC184
CCDC34 CCDC43 CCDC71L CCDC90B CCDC92 CCNG1 CCNG2 CCNK CD2BP2 CD55 CD63 CDADC1 CDC42BPG CDC42EP3 CDIP1 CDK2AP1 CDPF1 CDX2 CEACAM1 CENPW CES2 CFHR1 CGRRF1 CHCHD2 CHMP4C
CHST14 CHST3 CIAO2B CIMIP2C CKLF CLDN12 CLN8 CMTM7 CNRIP1 COCH COLEC12 COMMD9 COPS9 COQ10B CORT COX5B COX6B1 COX7A2 COX8A COXFA4 CRIP2 CROT CSK CSNK2B CSRNP1
CTNS CTR9 CTSV CTU1 CYFIP2 CYTH2 DAB2IP DBI DBR1 DCP1B DCTN5 DDIAS DDRGK1 DEPDC7 DGCR6L DHRS4 DHRS7 DHX34 DKK1 DLEC1 DMRTA2 DNAAF19 DNAI3 DNAJA1 DNAJB1
DNAJC17 DNAJC21 DNLZ DOLK DPF1 DPF2 DPH1 DRAM1 DSC3 DSE DTD1 DTX3L DUS1L DUSP14 DUSP18 DUSP3 DUSP8 DVL3 DYNLL2 DYNLT4 DYRK3 E2F7 EDA2R EFCAB10 EFNB1
EHD1 EIF2AK2 ELF3 ELL2 ELOB EMILIN3 EPN3 EPS8L2 ERVMER34-1 F11R FAAP24 FABP5 FAM110A FAM228B FAM43A FAM43B FASN FAU FBXL8 FBXO2 FBXO22 FBXO44 FBXW7 FDX2 FDXR
FEN1 FHL2 FLYWCH1 FNDC5 FOXD1 FOXL2 FRMD8 FTL FUCA1 GADD45A GAMT GANC GATA2 GCC1 GDF15 GFER GGH GID4 GINS4 GLO1 GLTP GM2A GPR37L1 GPRC5A GPX1
GRIN2C GSTP1 GTF2A2 GVQW3 HBEGF HELZ2 HES2 HINT1 HLA-A HLA-E HMGN5 HMX1 HNRNPUL2 HOXB13 HOXB7 HOXC10 HOXC13 HOXC4 HOXC8 HOXC9 HSD3B7 HSPA2 HSPA4L HSPB1 HSPE1
HSPH1 HYAL2 ICOSLG IDH2 IER5 IFI30 IFIT1 IGFBP7 IKBIP IL10RB IL17RB IL32 IMPA1 INA INKA2 INPP1 INSL4 IP6K2 IRF1 IRGQ ISCU ISLR2 JAG2 JCAD JOSD2
KCNK1 KIAA1586 KIF1C KITLG KLHDC7A KLRG2 KRR1 LACC1 LARP6 LCE1E LGALS3 LGALSL LIMA1 LIMD2 LIN9 LMNTD2 LMO7 LRP10 LRRC57 LSM3 LY6K LYNX1 LZTS3 MAFA MAGEA10
MAMDC4 MAPK1IP1L MARCKSL1 MDM2 MEA1 MED29 MEF2A METRNL METTL23 MFAP1 MGME1 MICALL1 MICOS10-NBL1 MIEN1 MIMS2 MKNK2 MKS1 MLEC MLF1 MLF2 MNMIP1 MOCS2 MOSPD1 MPHOSPH6 MPV17L2
MRPL10 MRPL13 MRPL30 MRPL32 MRPL41 MRPL49 MRPS11 MRPS18A MRPS24 MSRB1 MSX2 MT2A MTNAP1 MTURN MUSK MXD4 MYBL1 MYL12B MYL6 MYO6 MZT2B NADSYN1 NAT8 NDUFA1 NDUFA11
NDUFA12 NDUFA6 NDUFA7 NDUFB11 NDUFC2 NDUFS5 NECTIN4 NEFL NENF NEXN NFKBIE NHERF1 NINJ1 NKAP NKX1-2 NKX2-5 NME1 NOP10 NOPCHAP1 NOSIP NPEPL1 NPIPB8 NPL NRG2 NRIP3
NRM NSG1 NSMF NSUN7 NTPCR NUDT14 NUDT4 OPTN ORMDL2 OSR2 OTULINL PADI1 PARP9 PCDHGA10 PCNA PDCD4 PDE6C PDRG1 PDZD11 PDZD7 PERP PEX16 PGF PHLDA3 PHLDB3
PHPT1 PHYH PI4KB PIGV PIN4 PIWIL2 PLAT PLCL2 PLCXD2 PLD3 PLD4 PLEKHO1 PLIN2 PLK2 PLSCR3 PLXNB2 PMAIP1 PNKD PNPO PNRC1 PNRC2 POLE4 POLH POLR2L POLR3GL
POMZP3 PPM1A PPM1D PPME1 PPP1R2 PPP1R3C PPP2R5D PPY PRDX5 PRKAB2 PRKRIP1 PROCR PRR13 PRRG1 PSMB5 PSME1 PTRHD1 RAB1A RAB29 RAB32 RAB37 RAB39B RABGGTA RALA RALGDS
RAMAC RAP2B RAPGEF3 RBM18 RBM34 RBP7 RDH10 RETSAT REXO2 RFK RFX5 RGS2 RHOBTB2 RHOC RHOD RHOF RHOU RILPL2 RIMBP3B RIN1 RINL RMND5B RMP24 RNF187 RNF19B
RPL14 RPL15 RPL18 RPL19 RPL26 RPL27 RPL27A RPL31 RPL32 RPL34 RPL35 RPL36A RPL37 RPL37A RPL38 RPL39 RPL41 RPL7 RPLP0 RPLP1 RPP21 RPS11 RPS13 RPS15 RPS16
RPS17 RPS18 RPS19 RPS2 RPS20 RPS21 RPS24 RPS25 RPS27 RPS27L RPS28 RPS29 RPS5 RPS9 RRAD RRM1 RRM2B RRP8 RSL24D1 RTL5 RTRAF RUSC1 S100A11 S100A13 S100A6
S100A9 S1PR3 SAMD9 SAP30L SAV1 SBK1 SBNO1 SCAF1 SCAND1 SDC1 SDCBP SDHA SEC14L2 SEC14L3 SEC22A SELENOH SELENOK SEMA3B SEPTIN3 SEPTIN5 SERF1B SERPINE2 SERTAD1 SESN1 SESN2
SHC1 SHF SHISA4 SIX1 SLC10A3 SLC12A4 SLC25A15 SLC25A17 SLC25A4 SLC25A5 SLC30A1 SLC38A1 SLC48A1 SLC4A11 SLC60A1 SLC6A8 SLITRK4 SMIM10L1 SMIM29 SMTN SNRNP25 SNRNP27 SNRPC SNRPG SNX1
SNX2 SOCS4 SOD1 SPOUT1 SPRYD4 SRP14 SRPK3 STAT3 STBD1 STK17A STOM STX6 SULF2 SUPT7L SUSD6 SWAP70 SYK SYVN1 TAX1BP3 TBX2 TCEAL6 TCEAL9 TCP11L1 TFAM TGFBR1
THAP10 THSD1 TIGAR TIMM10B TIMP4 TINCR TLCD1 TLNRD1 TM4SF1 TM7SF2 TM7SF3 TMA7 TMED1 TMEM102 TMEM169 TMEM184C TMEM265 TMEM40 TMEM64 TMEM68 TMEM70 TMEM98 TMF1 TMX4 TNFAIP1
TNFRSF10A TNFRSF10B TNFRSF10D TNFRSF1B TOMM5 TOPORS TOR1A TOR4A TP53I11 TP53I3 TP53INP1 TP53RK TPRN TRAF4 TRAK1 TRAM1 TRANK1 TRAPPC2L TRAPPC6B TRIAP1 TRIM21 TRIM8 TRIP6 TRNAU1AP TRUB1
TSPAN18 TSPAN6 TSPYL1 TSPYL2 TTYH3 TUBA4A TUBB6 TUFT1 TUSC2 TVP23B TWF2 TXNDC17 TYSND1 TYW3 UBA52 UBB UBE2Q1 UBXN11 UHMK1 UNC93B1 UQCR10 UQCR11 UQCRB UQCRQ UTP14C
VAX1 VAX2 VCF1 VDAC3 VGLL3 VSIG1 VSIR WHAMM WIPI2 WSB2 XPC YBX3 YPEL3 YPEL5 ZBTB17 ZBTB5 ZDHHC4 ZFP1 ZFP90 ZFTRAF1 ZFYVE1 ZKSCAN5 ZMAT3 ZNF195 ZNF280A
ZNF354C ZNF385C ZNF480 ZNF488 ZNF503 ZNF561 ZNF564 ZNF573 ZNF579 ZNF593OS ZNF654 ZNF684 ZNF695 ZNF707 ZNF821 ZNG1B ZWINT

Down-regulated or lower (786):
A1CF, AARS1, ABCC1, ABCC2, ABCC3, ABCC4, ABTB3, ACACA, ACER3, ACTG1, ACTN4, ADAMTS17, ADCK1, AFAP1, AFG1L, AGAP1, AGFG2, AGPAT3, AHI1, AHRR, AK1, AK5, AKAP7, AKR1C2, ALCAM,
ALDH1A1, ALDH1L1, ALDH4A1, ALG11, ALMS1, ANK2, ANKRD11, ANKRD36C, ANKRD44, ANKS1A, ANO10, ANO6, ANP32B, ANP32E, ANXA2, AP3B1, APBB2, APP, ARB2A, AREG, ARFGEF3, ARHGAP10, ARHGAP21, ARHGAP26, ARHGAP35,
ARHGAP42, ARID1B, ARL4C, ASAP1, ASH1L, ASNS, ASPH, ASPM, ATAD2, ATF4, ATG10, ATOH8, ATP10A, ATP11C, ATP1B2, ATP2B1, ATP9A, AURKA, AVEN, BABAM2, BAZ1B, BAZ2B, BBX, BCAS3, BCAT1,
BICD1, BIRC5, BIRC6, BMERB1, BMPR2, BNIPL, BUB1B, C1orf21, C2orf15, C3orf80, C4orf36, CAB39L, CABP4, CACHD1, CACNA1D, CACNA2D1, CAMK2D, CARD8, CARS1, CASK, CCDC146, CCDC148, CCDC191, CCDC24, CCDC38,
CCDC85C, CCDC91, CCNY, CD96, CDC42BPA, CDCA7, CDK14, CDK6, CELSR1, CENPF, CEP112, CEP128, CES4A, CFAP107, CFAP44, CFDP1, CHCHD3, CHLSN, CHN1, CHRAC1, CHRNA10, CHST11, CHST12, CHST9, CLDN2,
CLDN7, CLMP, CLSTN3, CLVS1, CLYBL, CMIP, CMSS1, CNTN1, CNTNAP3, COBL, COG5, COL12A1, COL4A2, COL5A1, COMMD1, COMMD10, CPLX2, CPPED1, CPT1A, CR1, CRIM1, CSGALNACT1, CTBP2, CTIF, CWC27,
CYB5D2, CYP24A1, CYP39A1, DAPK2, DAZAP1, DCBLD2, DCDC2, DCN, DDC, DDIT4, DDX10, DEGS2, DENND1A, DENND5B, DEPDC5, DGLUCY, DHRSX, DHX15, DIAPH2, DIAPH3, DIS3L2, DNAAF5, DNM1, DNMT1, DOCK1,
DOCK4, DOCK9, DRC8, DTD1, DTWD2, DUT, DYM, E2F1, E2F8, EDIL3, EEF2K, EFCAB11, EGFR, EGR1, EHBP1, EHMT1, EIF4G3, ELOVL6, EML4, EML6, ENOX2, ENPP1, EPAS1, EPB41L2, EPB41L5,
EPG5, EPHA3, EPHB2, EPRS1, ERC1, EREG, ERGIC1, ERN2, EVL, EWSR1, EXOC2, EXOC4, EXT1, F2RL1, FAF1, FAM120A, FAM13A, FAM184B, FAM234B, FARS2, FBXW10, FBXW10B, FER, FFAR4, FKBP5,
FMN2, FMNL2, FNDC3B, FOXN3, FRAS1, FRMD3, FRRS1, FSTL4, FTO, FUT8, FZD8, FZR1, G2E3, GAB2, GABPB2, GABRB3, GALNT15, GALNT18, GALNT2, GARIN1A, GARS1, GAS2L3, GATD1, GGCX, GK5,
GLI2, GLIS3, GMDS, GNAL, GNB1L, GOLGA8B, GPAT3, GPC6, GPHN, GPT2, GRAMD1B, GRB14, GRIP2, GRK5, GTF2IRD1, GULP1, H4C15, HAVCR1, HDAC4, HECW1, HELLS, HERC4, HID1, HIF1A, HJURP,
HLCS, HMMR, HMX3, HNRNPA2B1, HNRNPA3, HNRNPC, HNRNPD, HNRNPDL, HNRNPH3, HNRNPR, HNRNPU, HPGD, HS6ST2, HSP90B1, HSPA5, HYDIN, IARS1, IBTK, ID4, IFT122, IFT80, IGFBP3, IL11, IMMP2L, INHBB,
INMT, INO80, INPP5D, IPO11, IQGAP2, IRS1, IRS2, ITFG1, ITGA3, ITGB1, ITGB5, ITPK1, ITPR2, JAKMIP3, JARID2, JUN, KCNA7, KCNJ6, KCNK5, KCNQ5, KCTD15, KIAA0319, KIAA1549L, KIF11, KIF16B,
KIF4A, KLF6, KLHL4, KNTC1, KRT86, KTN1, KYNU, LAMA5, LAMB1, LARGE1, LARP4B, LBHD1, LCORL, LDLRAD2, LDLRAD3, LEPROT, LGALS12, LGR4, LGSN, LIMCH1, LIMD1, LIN52, LMBR1L, LMNB1, LONP1,
LOXL2, LPCAT1, LRBA, LRMDA, LRP5, LRP8, LRRC36, LRRFIP1, LTBP1, MAGI3, MAML3, MAP1B, MAP2K5, MAP3K20, MAP3K5, MAP4, MAP7, MAPKAP1, MARS1, MBNL1, MCM3, MCM5, MCM6, MCM9, MCRIP1,
MCTP1, MDN1, MED13L, MEGF11, MEGF9, METAP2, METTL15, MGAT5, MGLL, MICU1, MIMS1, MIPOL1, MIS18BP1, MLLT10, MLPH, MNAT1, MPG, MPRIP, MPST, MS4A10, MSANTD3-TMEFF1, MSH5, MSH6, MSI2, MSN,
MSRA, MTCL1, MTOR, MTR, MTUS1, MUC5AC, MUC5B, MYC, MYO1E, MYOF, MYOZ3, NAMPT, NASP, NAV1, NBAS, NBPF15, NBPF19, NBPF8, NCKAP5, NCOA2, NCOA3, NCOR1, NCOR2, NDNF, NDUFAF2,
NEBL, NEIL3, NEK1, NEK10, NEK11, NFILZ, NFIX, NHS, NIBAN1, NICN1, NKX6-2, NLN, NME7, NNMT, NOC2L, NOL10, NOP14, NOS1AP, NPAS2, NPIPB13, NPIPB7, NPM1, NRCAM, NREP, NRIP1,
NSD2, NT5E, NUCKS1, NUDT3, NUP153, OLA1, OR1M1, OR7G2, OSBPL10, P2RX3, PACS2, PAPPA, PAQR5, PARD3, PARD3B, PARN, PARVA, PARVB, PAWR, PBX1, PBX3, PCDHB16, PDE10A, PDE1C, PDE3A,
PDE4D, PDE7B, PDGFD, PDGFRL, PDS5A, PDSS2, PEPD, PFAS, PFKFB3, PFKP, PHF14, PHGDH, PHKB, PHLDB2, PHLPP1, PIF1, PIGB, PIK3IP1, PITPNC1, PKIB, PKIG, PKP4, PLAU, PLCB1, PLCB4,
PLCE1, PLCH1, PLCXD1, PLEKHA5, PLEKHG2, PLK1, PLPP3, PLSCR1, PLXNA2, PM20D1, PMEPA1, PMM2, POLA1, POLR1D, POTEF, PPARGC1A, PPP1R3E, PPP1R9A, PPP2R5E, PREX1, PRKAR1B, PRKCA, PRKD1, PRKDC, PRPF38B,
PRR11, PSD3, PTBP1, PTK2, PTPN13, PTPRA, PTPRG, PTPRJ, PTPRM, PTPRU, QTGAL, QTMAN, R3HDM2, RAB10, RAB31, RABEP1, RAI14, RALGPS2, RAPGEF1, RARB, RASA3, RASAL2, RASGRP3, RASSF9, RBFOX3,
RBL1, RBM15, RBM19, RBM20, RBM39, RBMX, RFX3, RGS17, RHOBTB1, RHOT1, RIN3, RNF157, RNF43, RNGTT, RNLS, ROBO1, ROCK2, RORA, RPH3A, RPL22L1, RPS6KA5, RPS6KC1, RPTOR, RRBP1, RSAD2,
RSPO3, RSRC1, RSU1, RUMY1, RUMY4, SAPCD2, SBF2, SCAPER, SCD, SCFD2, SCG2, SCLT1, SCN11A, SCNN1A, SEMA3C, SEPTIN10, SEPTIN9, SERAC1, SERBP1, SETD2, SFTPB, SH3D19, SH3KBP1, SH3PXD2B, SH3RF2,
SH3YL1, SHANK2, SHB, SHLD1, SIL1, SIPA1L1, SKAP2, SLC16A3, SLC16A6, SLC17A3, SLC19A1, SLC1A4, SLC22A23, SLC22A3, SLC25A13, SLC2A13, SLC35F3, SLC38A1, SLC39A11, SLC3A2, SLC41A2, SLC4A4, SLC6A6, SLC7A11, SLC7A5,
SLCO1B3, SLCO3A1, SMAD6, SMARCA2, SMARCC1, SMC4, SMIM14, SMYD3, SND1, SNX14, SNX24, SNX29, SNX6, SOCS6, SPAG9, SPIDR, SPIRE1, SPX, SRBD1, SREBF1, SRSF1, SSBP2, ST3GAL5, ST6GAL2, STAU2,
STC2, STIM1, STIM2, STK24, STK32B, STK39, STRIP2, STRIT1, STX8, STXBP4, SULT1B1, SULT1C4, SUPT3H, SYT15B, SYT6, TAF15, TAF2, TAFA5, TANC2, TANGO6, TAOK3, TARS1, TBC1D16, TBC1D22A, TBC1D4,
TBC1D5, TBC1D8, TBL1X, TBXAS1, TCERG1, TCF12, TCF7L2, TDP1, TEAD1, TENM3, TGM2, THADA, THOC2, THSD4, THSD7A, TIAM1, TKT, TLN2, TMED7-TICAM2, TMEM178B, TMEM260, TMPRSS4, TMTC2, TNNT2, TNPO1,
TNS3, TOP2A, TPH1, TPM4, TRA2B, TRAPPC9, TRERF1, TRIM41, TRIM44, TRIM59, TRIM61, TRIO, TRPC6, TSEN2, TSPAN14, TSPAN19, TTC22, TTC3, TTC7A, TULP4, TXNRD1, TYW1, TYW1B, UBE2E2, UBE4B,
UGDH, UGGT2, UGT1A1, UGT1A6, UGT1A9, UHRF1, UNC5D, UPK3BL2, URB1, USP25, USP34, USP40, USP8, UTRN, UVRAG, VASH2, VAV2, VCL, VIL1, VKORC1L1, VMP1, VPS41, VPS54, VSNL1, VTI1A,
VWA8, WDR7, WDR70, WDR76, WWC1, WWC2, WWC3, XBP1, XRCC4, XXYLT1, YARS1, YWHAE, YWHAZ, ZBTB7C, ZDHHC11, ZDHHC14, ZEB1, ZFP36L1, ZMIZ1, ZMYND11, ZNF19, ZNF320, ZNF33A, ZNF367, ZNF407,
ZNF431, ZNF438, ZNF532, ZNF609, ZNF618, ZNF704, ZNF785, ZNF814, ZNF827, ZPR1, ZRANB3

Set: GSE119978,GSE180930 6 V 1 CISPLATIN HUMAN
Study: GSE119978, GSE180930
